# DAPK1 knockdown 96h PC3

Organism: Homo sapiens
Source: Enrichr library L1000 Kinase and GPCR Perturbations
Set type: genes differentially expressed after knockdown, knockout, mutation or overexpression of the named gene
Resource: https://clue.io/

Up-regulated or higher (300):
ABCC3, ACTA2, ADAM22, ADAM30, ADAM3A, AGGF1, ALAS1, ALDOAP2, ALOX12P2, AMELX, AMH, ANP32A-IT1, ANXA13, APBB2, APOC2, APP, AQP7, ARHGEF17, ASH1L, ATG5, ATP2C2, ATRNL1, AZIN1, B3GALT1, B3GALT2,
B3GALT5, BCOR, BCORL1, BET1L, BLNK, BPNT1, BTG2, BTRC, C3orf36, CA7, CABP1, CACNG2, CALCOCO1, CBLB, CCDC71, CDH9, CDK17, CDKN1B, CEACAM21, CH25H, CHD2, CHRNA1, CHRNB4, COL4A4, CPLANE2,
CRISP1, CTBP2, CYRIB, DAB1, DAGLA, DCAF8, DCAKD, DDR1-DT, DIAPH2-AS1, DLGAP2, DMWD, DNAI1, DNAJB2, DNAJC3, DNALI1, DOC2B, DOCK10, DSCR4, DTX3, EFCAB14, EFNB3, EFR3B, ELL, ENTREP2, EPB41L5,
EPM2A, EPOR, ERICH1, FAM153A, FARP2, FBXO46, FBXW12, FGFR2, FHL5, FKBP6, FLJ11292, FLJ20712, FLJ42627, FLRT1, FOXF2, FRS2, GABRA4, GAD2, GDPD2, GFRA2, GNAT3, GON4L, GPATCH2L, GPR63, GPRIN2,
GRM5, GRPR, GSTT4, GUCA2B, H2AC14, H2BC10, H2BC14, H2BC7, H3C12, H3C6, HBP1, HCRTR2, HECW1, HIF3A, HOXA5, HPCAL4, HRK, HSBP1, HSF1, HYOU1, IFNA14, IFNGR2, IFT140, IGKV1-5, IGLV6-57,
IKBKB, IL37, INHBC, IRF2, IRF5, ITIH2, KCNA1, KCNJ4, KCNJ5, KDM3A, KDM4C, KDM5A, KDM6B, KIAA1654, KIF17, KIF5A, KIR2DL1, KIR2DL4, KLHL4, KLRA1P, KRT32, KRTAP1-1, LARP7, LHCGR, LINC00652,
LOC100130354, LOC100287387, LRRC23, LRRC31, LTN1, MAGEL2, MAP1LC3B, MAPK9, MARF1, MARK3, MBTD1, MEF2D, METTL18, MIR600HG, MMP17, MMP19, MOGAT2, MSANTD2, MSI1, MTRF1L, MYCNOS, MYO1D, MYOZ3, N4BP2L1, NAG18,
NCDN, NCOA3, NCS1, NIPAL2, NPY6RP, NR0B2, NR5A1, NRIP2, OR2B2, OR2C1, OR2J2, OR2W1, OR3A3, OR7E19P, P2RY4, PATJ, PBXIP1, PCCA, PCDHA6, PCDHB1, PCDHGB6, PCK2, PDE6A, PDHA1, PDZD7,
PHF8, PHGDH, PIK3CA, PIK3CD, PLAC4, PLCXD1, PLEKHM1, PLXNB3, PNRC1, PPARA, PPP4R4, PRDM10, PRDM12, PRG3, PRKCQ, PROS1, PTPRH, PYHIN1, RAB40AL, RAD1, RALGPS2, RAP1GAP, RAP2A, RBM26, RECK,
RFPL3, RNF122, ROBO3, ROGDI, RPS2P45, RTCA, SAMD4B, SCAMP5, SCN11A, SCUBE3, SEC14L5, SETDB1, SIN3B, SLC39A9, SLC6A5, SLC7A10, SLC7A8, SLC9A3, SMIM2, SNCB, SNX13, SOCS2, SOX2, SPACA1, SPOCK3,
SPTBN5, SREBF2, STMN4, SUGP1, SUZ12P1, SWAP70, TAF15, TAS2R4, TAS2R7, TECR, TEP1, TESK1, TEX15, TFAP2A, TJAP1, TMEM144, TMEM63A, TMPRSS5, TOX4, TP53I11, TRANK1, TRIM10, TRIM13, TRIM2, TRIM31,
TRIM48, TRPM1, TSPAN2, TTF1, TUT4, UBE2J1, UPF2, USP10, VAMP1, VHL, VTN, WDR7, WNT1, WNT6, ZBTB44, ZFP36, ZIC4, ZNF235, ZNF264, ZNF355P, ZNF44, ZNF471, ZNF611, ZNF665, ZNF816

Down-regulated or lower (300):
ATF7IP2, RPS27, ZMPSTE24, SETD3, SNX17, ATP12A, GPR50, MBL1P, SLC25A17, PTCD1, SNRPD1, PDCD1, POU2F2, TSPAN4, CDC14B, MUL1, GPR137, HS3ST3B1, PSG11, HNRNPR, SLC41A3, UBR7, YKT6, TFDP3, PAGR1,
OTOF, NAA80, NRF1, RNF126P1, JPT1, SUV39H2, ST8SIA2, ATP13A2, VSX1, FOXL1, PIGO, CXCL11, TMEM80, RPA2, KDM4D, RHO, ELAC1, SFI1, ACSBG1, SDHB, PLA2G15, ARMCX4, RPL7A, KLK15, FOXJ3,
CNOT9, EMP3, LHX5, ADPRH, SLCO1B3, NUP85, SLC25A10, NIN, KCNQ3, NOP16, INSL6, BCL2A1, TNK1, DELEC1, KYAT1, PBRM1, FKRP, FAAP100, LMTK2, YBX2, ASCL2, TYW1, HRC, RERE, CEP85,
GRIP2, NAT8B, MCM3, TCP10L3, DHX57, CYB561D2, FAAH, NCAPH2, DNAJC11, RFX2, CXCL9, MTNR1B, GRK4, PCYT1A, GDNF, PLSCR2, UBXN6, NUDCD3, FSHR, HSPA8, XPNPEP1, SRSF2, RNF10, BRMS1, PARP2,
FANCC, HACD3, PRC1, BIRC5, S100A3, PRAME, ZBTB7C, CD300C, SMARCA4, CST8, PRPF39, DNAJC16, ABCB8, MYD88, MCPH1, BMI1, TEAD4, DRC11, LOC284244, ARFRP1, CENPO, WNT8B, LZTS1, LOC57399, WDR3,
ECD, ELAVL2, LBR, SPAST, TNS2, PRDM16, TRRAP, PIK3C3, SIGMAR1, CYB561, DCAF17, SLC37A4, ANKRD7, TLK2, KIF2C, ARTN, AMELY, ZBTB48, ZZZ3, PICK1, PRM2, DENND2D, ZNF324B, CDCA8, SPTAN1,
SH2B1, PLEKHH3, ARPIN, STK3, EMC1, POU3F3, IMP4, CABP2, MAK16, C2CD5, ZNF271P, ARHGAP28, FTL, PPIAL4A, TFAP4, RAPGEF1, NEFL, RNF216, TNIP2, OCRL, PPP2R3C, KLHL18, TEDC2, WFS1, OAZ3,
PFKFB4, PRORP, GPATCH1, IFT88, RPLP0, MTMR1, TLE1, THOC5, TIMM8A, PRR7, PSORS1C2, ADGRB2, GEMIN4, TNP1, ABCE1, PIAS2, H1-1, TMA16, DNAJB12, ART4, DLL3, ANXA2P1, KIR3DX1, ADAMTS1, HTN1,
MAPK1IP1L, FBRS, MFN1, AVPR1A, PUF60, TRAV8-3, SUV39H1, S100A5, VPS28, CYTH3, CFAP74, NPM3, EEF1A1, HAAO, DCTD, RNF8, UBOX5, NEFM, MAGEA10, PIN1P1, KAT8, PHOX2A, ALG8, FZD8, RCAN3,
GTF3C4, RPL23AP53, POLR2I, ACE, SCARA3, PLK1, RSAD1, SSNA1, GJB3, NAPA, CD40LG, FRMD4B, AGFG2, ASCC3, SAYSD1, AP5S1, AKAP5, CSPG4, IL12A, LOC79999, EFCAB6, GRWD1, PIGC, HPSE, RUVBL1,
TLR5, RPA3, FOLH1B, PDLIM4, SLC7A6, ODF1, NPDC1, KCNQ4, PIP4K2B, SLC33A1, ARAF, RBM14, RFC3, GMNN, GPR45, KRT85, CYLC1, PLOD1, PROP1, RANBP1, AZGP1P1, GFRA3, ZNF783, BORCS8, FHL3,
RMC1, OPA1, POLR2B, ZCWPW1, NSL1, CCNB2, AOAH, DPY19L2P2, MYCBP, ATP2C1, SLC18A3, LYRM1, GADD45G, ANGEL2, UTP20, SMG6, RRP1B, BRD8, EPB41L4B, RRS1, METTL2B, PVR, RAB11A, MFAP3, TIMELESS
